Organism: Homo sapiens
Source: Harmonizome dataset LINCS L1000 CMAP Signatures of Differentially Expressed Genes for Small Molecules
Set type: small molecule perturbation
Association: gene-small molecule associations by differential expression of gene following small molecule perturbation
Measurement: gene expression by L1000 assay

Increased expression (92):
AKR1C2, PLBD1, MAPKAPK5, ALDH3A1, SLC38A1, AKR1C3, ATP11B, KRT17, TM9SF3, MLF1, C5AR1, HMOX1, GNLY, GCLC, ATF3, SOD2, IMPA2, SFN, G6PD, TRIM16, DHRS2, LTF, KCTD5, SERPINA1, FCGR3B,
COCH, MCL1, PLAAT3, TXNRD1, ME1, ASNS, VEGFA, 1060P11.3, P4HA2, CHI3L1, DUSP4, SORBS2, LIMCH1, DDIT3, TRIB3, NQO1, AKR1C1, HSPB8, SIK1, TGFBI, LYN, IER5, DRC9, S100A12, DNAJB1,
ALDH1A1, CLU, ABCC1, PPP1R15A, EPHX1, FTH1, S100A8, FOSL1, ABHD4, ABCC3, HSPA1A, AKR1B10, IFRD1, BTG1, SLC7A8, WNT5A, PIR, DUSP5, SLC2A1, KLF4, HSPA6, MYC, NAMPT, GCLM, NFIL3,
PMAIP1, SLC7A11, GPX2, PLPP2, ADM, TSKU, MUC5B, FPR1, S100P, PHLDA1, CXCL8, RGS2, STC2, PLAUR, NKX3-1, NCF1C, CHI3L2

Decreased expression (40):
MEIS1, IGF1, SFRP4, CHN2, CXCL12, HOXA5, LXN, LRRC17, CHGB, PXDN, ADH1B, THBS2, IFITM3, HPGD, LAMP5, DCN, CASP1, FAP, LTBP1, TCF4, CLTB, CEACAM1, SERPINF1, POSTN, SCG2,
ASPN, NREP, INHBA, MARCKS, ADGRG6, DBN1, RPS26, MGP, MYH10, PRR15L, IGFBP5, SRPX, FBLN1, CPE, MFAP5

Set: BRD-K42499654_-666_MCF7_6.0_h_10.0_um
